# BA-71-BE32_1uM

Organism: Homo sapiens
Source: Harmonizome dataset NIBR DRUG-seq U2OS MoA Box Gene Expression Profiles
Set type: drug perturbation
Association: gene-drug perturbation associations by differential expression of gene following drug perturbation
Measurement: gene expression by RNA-seq

Dose=1uM, Sad-448, Cannabinoid CB1 Agonists;Cannabinoid CB2 Agonists targeting CNR1 (Novartis, 9828471)

Increased expression (1):
- FKBP1A (FKBP prolyl isomerase 1A)

Decreased expression (1):
- UQCC2 (ubiquinol-cytochrome c reductase complex assembly factor 2)

Link: https://pubchem.ncbi.nlm.nih.gov/compound/9828471
